ANKRD33
Homo sapiens, CM4AI KOLF21J CRISPRi Gene Perturbation Atlas, Harmonizome

Up-regulated genes (300):
AADACL3, AARD, ABI3BP, ACR, ADAM18, ADH5, ADRB1, ADTRP, AFF1, AGT, AGXT2, AJAP1, AKR7L, ALDH1A2, ALOX15B, ALOXE3, ANKRD28, AP4B1, AP5M1, APOA1, APOBEC3G, AQP6, ARHGAP36, ARSF, ART1,
ASB8, BHLHE40, BMP2, BTNL8, C11orf91, C22orf42, CACFD1, CAMK2A, CAMK2B, CAPS, CBFA2T2, CCDC152, CCL15, CCR4, CD22, CD38, CD48, CD6, CDC50A, CDKL4, CDKN3, CELF3, CEP85L, CFAP107, CHRD,
CHRDL2, CHRNB2, CHRND, CLDN9, CLNK, CLXN, COL17A1, COL6A6, CRH, CRIM1, CRIP2, CSAG1, CSNK2A2IP, CSNK2A3, CSPG4, CTDSP1, CTSF, CXCL14, CXCR2, CXCR4, CYP2C19, DCAF12L2, DES, DISP1, DMBX1,
DMRTB1, DPEP3, DUSP16, DYNC2I1, EDAR, EGFL6, EIF3I, ELSPBP1, EME1, ENDOD1, ENPP6, EPOP, ERCC6, ERI1, ERMARD, F5, FABP6, FAM13C, FAM43B, FBXL4, FCSK, FKBP6, FUT6, FZD1, GAD1,
GAL3ST2, GALNT5, GCSAML, GDPGP1, GINS4, GPR151, GPR34, GPR83, GPRC6A, GRK6, GRK7, GRPEL2, GRXCR2, GTF2A2, GTSF1, H2AC4, HCN4, HLA-DOB, HS3ST1, HSD17B13, HUWE1, IFI44, IFITM10, IGFL3, IL16,
IL17REL, IL18R1, IL31RA, INSRR, IQCN, IRGM, ISL2, ISLR, ITGAM, JAML, KCNA1, KCNA2, KCNH3, KCNIP2, KCNQ4, KDR, KIF1C, KLF4, KRT15, LAMA2, LCN12, LCT, LHFPL2, LRRC3, LRRC43,
LRRC74B, LTB, LTBP2, LTC4S, LTF, MAGEB3, MAGEB4, MAGIX, MAP1LC3C, MAP3K4, MDGA1, MEIG1, MFAP4, MFSD6L, MPDZ, MS4A4E, MSGN1, MYBPC1, MYO1H, MYT1L, NCCRP1, NDRG1, NFE2, NKX6-2, NLRC4,
NLRP7, NME5, NPIPA6, NTN5, NTRK1, NUDT16, NXPH4, OLFML1, OPTC, OR2A25, OR2F1, OR2H2, OXLD1, P2RX7, P2RY6, PADI1, PADI4, PAX7, PCDHB7, PCDHGB1, PCDHGB5, PEAK3, PEAR1, PHOSPHO1, PIANP,
PIGZ, PLA2G6, PLCB4, PMP2, PNMA5, PODN, POU3F2, PP2D1, PPP1R3A, PROZ, PRSS22, PRSS41, RAB11FIP5, RAD51AP2, RAMP3, RASGRF1, RBP2, REELD1, RGS6, RHBDL1, RNASE6, RPEL1, RSPH4A, SCGB1A1, SCIN,
SCN1B, SEMA7A, SHE, SIGLEC14, SIRT1, SKIC3, SLC12A5, SLC24A2, SLC25A27, SLC2A2, SLC30A10, SLC39A8, SLC46A3, SLC4A9, SLC6A1, SLC6A3, SLC7A14, SLCO2B1, SLCO4C1, SMIM38, SNX20, SOX10, SPATA4, SPINK6, SRA1,
ST6GALNAC2, ST8SIA6, STRN, TAF4B, TAS2R46, TBPL2, TBX3, TECTA, TFPI, TIAM1, TIMM13, TM4SF19, TM4SF20, TMCO6, TMDD1, TMEM132D, TMEM168, TMEM191C, TMEM45B, TMEM88, TMPRSS3, TNS4, TOMM40L, TRIM38, TRIM72,
TSPAN32, TSTD1, TTC22, TTC3, TTC36, VSIG10L2, VSIR, VSTM1, VWA8, WDR72, WDR87, XKR3, XKRX, ZBTB17, ZMYND12, ZNF134, ZNF2, ZNF222, ZNF396, ZNF398, ZNF473, ZNF534, ZNF670, ZNF793, ZNF831
